# LJP005 MDAMB231 24H-NU-7441-10

Organism: Homo sapiens
Source: Enrichr library LINCS L1000 Chem Pert
Set type: genes differentially expressed after treatment with a drug or compound
Resource: https://clue.io/

Up-regulated or higher (26):
- ABCC3 (ATP binding cassette subfamily C member 3)
- CTTN (cortactin)
- CXCL5 (C-X-C motif chemokine ligand 5)
- DHCR24 (24-dehydrocholesterol reductase)
- EFEMP1 (EGF-like fibulin extracellular matrix protein 1)
- ERBB4 (erb-b2 receptor tyrosine kinase 4)
- FBN2 (fibrillin 2)
- FKBP1B (FKBP prolyl isomerase 1B)
- HACD3 (3-hydroxyacyl-CoA dehydratase 3)
- HMGCS1 (3-hydroxy-3-methylglutaryl-CoA synthase 1)
- IFI27 (interferon alpha inducible protein 27)
- KLHL24 (kelch like family member 24)
- LEPR (leptin receptor)
- MAPT (microtubule associated protein tau)
- MSMO1 (methylsterol monooxygenase 1)
- NR4A2 (nuclear receptor subfamily 4 group A member 2)
- PLK2 (polo like kinase 2)
- PRDX2 (peroxiredoxin 2)
- RALGDS (ral guanine nucleotide dissociation stimulator)
- SCNN1A (sodium channel epithelial 1 subunit alpha)
- SULT1A1 (sulfotransferase family 1A member 1)
- TPP1 (tripeptidyl peptidase 1)
- TUBA1A (tubulin alpha 1a)
- UCHL1 (ubiquitin C-terminal hydrolase L1)
- WDTC1 (WD and tetratricopeptide repeats 1)
- YPEL5 (yippee like 5)

Down-regulated or lower (38):
ATAD2, AURKA, AURKB, CCND2, CDC25A, CDC45, CENPU, CKS1B, CSE1L, CXCL14, DBI, DTL, EIF5A, FOSL1, GINS1, GINS2, HMGB2, HSPH1, IGF1, LMNB2, MCM2, MCM3, MCM4, MCM5, MCM7,
MYBL1, NIBAN1, PCLAF, PCNA, PEX11A, PLA2G2A, POLE2, POSTN, RRS1, TIMM9, TMEM158, TYMS, UBE2C
